Gene set: SDF2L1
Organism: Homo sapiens
Source: Harmonizome dataset CM4AI KOLF21J CRISPRi Gene Perturbation Atlas
Set type: gene perturbation
Association: gene-gene perturbation associations by differential expression of gene A following perturbation of gene B
Measurement: gene expression by RNA-seq
stromal cell-derived factor 2-like 1.  (NCBI Entrez Gene Database, 23753)

Increased expression (238):
JCHAIN, CRYGN, IFNE, C19orf67, BDKRB1, ERICH6B, MEIKIN, KCNE1, RS1, IL31RA, PRSS54, CACNA1S, SLC45A2, APOBEC4, YPEL4, ARID3C, TMEM132C, RGS8, ABCA4, PRELP, AOC1, PITX2, OXER1, DUSP29, OR52A5,
GRIA2, SLC30A4, HEATR9, PCDHGB3, XCL2, TEX13B, LRG1, MAGEA3, GSTM5, SULT1A4, ABCC12, SPAG8, SPAG6, IL18R1, GRP, CYP4B1, PRDM13, TAS2R10, BFSP2, SETSIP, ANKK1, CX3CR1, STRA8, UNC45B, TRIM77,
TRIM74, SP7, MYOM3, FAM9B, WASH8P, ROPN1B, GPR33, STMN4, SMLR1, RSPH4A, ADRB3, TREX2, FCMR, ALDOB, SFTPA2, EIF2S3B, LOC124903372, DNAAF6, GSTT4, PPP1R2C, HJV, TBXT, HTD2, ANGPTL8, DYNLRB2,
CLEC6A, CSAG1, TAS2R3, GPR6, TPBGL, OR5P3, FOXQ1, SELPLG, SLC6A4, OR52H1, CYP26C1, SLFN14, LOC124906892, DLK2, GPR85, PLD4, SBSN, CLDN24, S100B, OAF, SCN10A, SERPINA11, GPT, KCNA6, KCNC2,
TTC9B, ZMYND15, TCF21, MUC13, TRIM29, MAPK11, ERMN, ISL2, TEKT5, NUTM2B, PAGE2B, ODF4, CPO, CGB7, EDN2, CEBPE, CCL22, UGT2B15, NACA2, RNASE13, BPIFB1, TPSB2, FAM177B, NIPAL4, NPHS2,
MAB21L2, SLITRK6, CYP26B1, PLA1A, OR51I2, FOXG1, QRFP, ORM1, ERVV-2, NLRP4, ESPNL, ZC3H11B, ADAM18, AMPD1, ZC2HC1B, ITGA8, PLA2G1B, LHX5, ACTR3C, SAMD7, C8G, HHIPL2, SULT1C3, GRAPL, BIN2,
RBM24, TGM5, DLX2, SLC38A3, SLC6A20, CSF3R, IHO1, TMEM220, CMKLR2, ZNF17, POLR2K, MMP17, POLR3F, ZNF136, TRIAP1, SLC43A2, PLA2G4E, SPATA31H1, KCNE2, SLC31A2, PLB1, SLMAP, ADRB2, LYL1, GPR162,
ISLR2, CHRNA10, C1orf87, MET, GSDME, IQSEC1, FGFR1, PLEKHG2, GPR75-ASB3, TSC22D3, ZNF417, EEPD1, NRCAM, SEC11C, ALDH1B1, KHNYN, RARS1, C6orf120, AGMAT, TMEM52, PRX, CARD18, GOLGA6B, PKMYT1, MAP7D1,
TTI1, COA1, ADPRH, HES4, TREH, PCDHB4, CCDC134, TNFRSF12A, SLC13A5, TBX20, SDSL, RNF180, ZNF649, RND3, CLCN3, HMGN1, LSM10, POMP, SPCS3, MAPRE2, DYNC2LI1, PDXDC1, ARHGEF39, FANCL, FAM111B,
PRR15, ZFYVE27, RNASEL, CCDC175, ZNG1B, RMND5A, CCNL1, ABCB4, DDX24, NR3C1, TGFA, RPL19, ACTR2

Decreased expression (120):
UFSP1, GNG8, SCNN1D, TRIM17, LPA, KLHDC1, OPTC, SYT5, IL2RB, GNA15, PCDHGB5, PCDHGA12, SYCP1, SLC6A18, SLC6A1, SLC5A8, POTEF, CHRND, SLCO1C1, SERPINE3, ZEB2, CD226, ARL5C, CPHXL2, PCDH12,
CRYBA1, LTF, SMIM45, SMIM17, MYEOV, CCN3, CFAP206, FRK, RAMACL, CATSPER3, NOTCH2NLB, CFAP45, GJC2, LAIR1, CD53, NTSR1, CLDN20, NLRC5, TNK1, IGF2BP1, PPWD1, AK4, LIPI, TTLL9, ANKRD26,
DEPDC4, CD96, RAB4B, ZDBF2, REP15, TTLL13, TOM1L1, RMC1, CDH26, FBXL2, SUPT20H, MINDY4, CCDC160, ZNF563, SDF2L1, DPF2, RASL10B, UTP14A, ZNF90, CDK2AP1, FAM76A, GBX1, MYLIP, PTEN, ANKRD49,
SAV1, SPINK1, CFAP52, ODAD1, PKD1L1, TNC, GLB1L, ADGRG3, PRRX1, HSPA4L, HMSD, STPG1, TTBK2, SLC16A4, NETO2, RASGRF1, SLC46A1, MTMR11, TMEM192, HLA-C, TMEM106B, NEXMIF, FER1L5, RO60, MASTL,
ATF6, MAP3K12, BRAF, DOCK7, RBPJ, ACTR10, MAST3, ZNRF2, WDSUB1, MAZ, FAM32A, DCUN1D3, CGGBP1, EGF, SRP9, NUP210, ASB6, CCNL2, CYRIA, DBR1
